Vortioxetine_NCI-H2122
Homo sapiens, Harmonizome dataset Tahoe Therapeutics Tahoe 100M Perturbation Atlas

Vortioxetine perturbation in NCI-H2122 cell line (Tahoe Therapeutics)

Set type: drug perturbation
Association: gene-drug perturbation associations by differential expression of gene following drug perturbation
Measurement: gene expression by RNA-seq

Increased expression (100):
TRIO PLOD2 KRT17 HSPA5 PTK2 CD44 ELL2 ADAMTS6 SERPINE1 PRKG1 FAM13A AKAP12 HSP90AB1 PDE4D PDE3A GAPDH CALD1 SPTBN1 LRRFIP1 TEAD1 TPT1 MYH9 APBB2 DCBLD2 ESYT2
GBE1 OGA PLAUR NDRG1 KMT2E PTMA ATXN1 FNDC3B EGFR MYO1E MYO10 NFAT5 NAP1L1 ANO6 SNX9 STC1 RPS6 IGF2 LPP MAP2K1 ITGB1 PDE8A RBPJ MMAB FLNB
LIMCH1 PGK1 GOLGA4 SPAG9 GPC6 VIM MAML2 SLC38A2 MED13L ERRFI1 RPL35A KYNU TMSB10 TOP1 IFIH1 RAB2A RPLP1 SEC31A RALGAPA2 USP34 GNAQ MACF1 RUNX1 P4HA1 RPL19
PSD3 RABGEF1 ASPH PMEPA1 RPL7A RPS8 SERPINE2 BNIP3L ATP2C2 IFIT2 MAP4 RNF145 CSNK1A1 HNRNPH1 NAV2 RAD51B SEPTIN7 ARIH1 SCD RLF GPHN SAMD4A AGAP1 NUFIP2 PKM

Decreased expression (100):
SEMA3C, ZC3HAV1, PDE10A, CEACAM5, NPEPPS, MGAT5, MAGI2, RSAD2, B4GALT5, USP53, MCTP1, ERO1A, ATOSA, LMO7, ROBO2, HNRNPC, SLC7A2, NBEA, LRP1B, UBE2H, ITCH, WARS1, RIGI, RALGAPA1, ANKRD17,
AKAP9, ZFAND3, ARHGAP26, LMAN1, MDM2, RBM39, KMT2C, TMTC2, GOLGB1, TJP1, CEP350, FNDC3A, RERE, DSG2, DENND1A, HSP90B1, USP33, DOCK4, MSI2, NAMPT, KDM2A, AUTS2, HOOK3, EXT1, TC2N,
KANSL1, ASAP1, MYOF, IMMP2L, SCFD1, RORA, ZMYM2, LAMB3, ENO1, FN1, PNRC1, MBNL1, PHF21A, SLC38A1, HSP90AA1, ITGA2, WASF2, HSPD1, GFPT1, SND1, LUC7L3, DDIT4, NKD1, ANXA2, NEBL,
F3, ANKHD1, TXNIP, SEC24D, STRN3, TUFT1, RTN4, ZNF638, WAC, NCOR1, DOCK5, RICTOR, KIF5B, PPP6R3, SMYD3, MAPK6, PARD3, SMURF1, AGO3, MTUS1, EZR, MYCBP2, B2M, NF1, EEF2
